AA-49-HG46_1uM
Homo sapiens, Harmonizome dataset NIBR DRUG-seq U2OS MoA Box Gene Expression Profiles

Dose=1uM (Novartis)

Set type: drug perturbation
Association: gene-drug perturbation associations by differential expression of gene following drug perturbation
Measurement: gene expression by RNA-seq

Increased expression (3):
- RPS29 (ribosomal protein S29)
- RPL37A (ribosomal protein L37a)
- RPL39 (ribosomal protein L39)
